Organism: Homo sapiens
Source: Enrichr library LINCS L1000 Chem Pert
Set type: genes differentially expressed after treatment with a drug or compound
Resource: https://clue.io/

Up-regulated or higher (48):
- LDB3 (LIM domain binding 3)
- CEP97 (centrosomal protein 97)
- CCKAR (cholecystokinin A receptor)
- APLNR (apelin receptor)
- AHCYL2 (adenosylhomocysteinase like 2)
- BBIP1 (BBSome interacting protein 1)
- ADD3 (adducin 3)
- IGHM (immunoglobulin heavy constant mu)
- ETV2 (ETS variant transcription factor 2)
- CRYZ (crystallin zeta)
- CD40 (CD40 molecule)
- DCX (doublecortin)
- MVB12B (multivesicular body subunit 12B)
- CCR1 (C-C motif chemokine receptor 1)
- ANXA11 (annexin A11)
- TPI1 (triosephosphate isomerase 1)
- CGREF1 (cell growth regulator with EF-hand domain 1)
- LPCAT4 (lysophosphatidylcholine acyltransferase 4)
- ADH5 (alcohol dehydrogenase 5 (class III), chi polypeptide)
- MAP2K2 (mitogen-activated protein kinase kinase 2)
- DCN (decorin)
- ACTB (actin beta)
- NRF1 (nuclear respiratory factor 1)
- BTD (biotinidase)
- NRTN (neurturin)
- ZNF329 (zinc finger protein 329)
- CACNA1D (calcium voltage-gated channel subunit alpha1 D)
- WSB1 (WD repeat and SOCS box containing 1)
- CAPN9 (calpain 9)
- TM4SF1 (transmembrane 4 L six family member 1)
- CILP (cartilage intermediate layer protein)
- DRAM1 (DNA damage regulated autophagy modulator 1)
- P2RY2 (purinergic receptor P2Y2)
- GHR (growth hormone receptor)
- CLDN8 (claudin 8)
- IDH3A (isocitrate dehydrogenase (NAD(+)) 3 catalytic subunit alpha)
- SYNGR3 (synaptogyrin 3)
- PPP1R14B (protein phosphatase 1 regulatory inhibitor subunit 14B)
- NCR3 (natural cytotoxicity triggering receptor 3)
- DLGAP2 (DLG associated protein 2)
- CCDC144A (coiled-coil domain containing 144A)
- ATP2B1 (ATPase plasma membrane Ca2+ transporting 1)
- HBB (hemoglobin subunit beta)
- RBCK1 (RANBP2-type and C3HC4-type zinc finger containing 1)
- P2RY14 (purinergic receptor P2Y14)
- KCNMA1 (potassium calcium-activated channel subfamily M alpha 1)
- NEU2 (neuraminidase 2)
- STK10 (serine/threonine kinase 10)

Down-regulated or lower (46):
PSMG1, UBE3C, CETN3, EED, DOK2, ARMC9, CLIC4, SMNDC1, IL1B, GDI2, CALM3, CTTN, ELP1, EP300, HAUS6, SHB, ARID4A, TPD52L2, CHD9, AP2B1, NUDT21, GYPA, APRT, CYP1A1, GART,
ZMYM2, LHX2, SPTAN1, CASP3, JADE2, ARF1, PRKACA, CAPN2, EFCAB14, INTS3, DNAJC24, GNA11, RFX5, C19orf53, ATXN7L1, CD320, DPP6, TRIB1, CROCC, CREBZF, APOC4

Gene list: CPC014 VCAP 24H-gr-235-10.0
